Terfenadine_LS 180
Homo sapiens, Harmonizome dataset Tahoe Therapeutics Tahoe 100M Perturbation Atlas

Terfenadine perturbation in LS 180 cell line (Tahoe Therapeutics)

Set type: drug perturbation
Association: gene-drug perturbation associations by differential expression of gene following drug perturbation
Measurement: gene expression by RNA-seq

Increased expression (100):
- EEF2 (eukaryotic translation elongation factor 2)
- FAT1 (FAT atypical cadherin 1)
- RPS12 (ribosomal protein S12)
- MUC5AC (mucin 5AC, oligomeric mucus/gel-forming)
- LMO7 (LIM domain 7)
- RPS8 (ribosomal protein S8)
- VEGFA (vascular endothelial growth factor A)
- MYO1E (myosin IE)
- ONECUT3 (one cut homeobox 3)
- MT2A (metallothionein 2A)
- AREG (amphiregulin)
- TXNIP (thioredoxin interacting protein)
- NDRG1 (N-myc downstream regulated 1)
- MUC13 (mucin 13, cell surface associated)
- NFAT5 (nuclear factor of activated T cells 5)
- AFF1 (ALF transcription elongation factor 1)
- SPTBN1 (spectrin beta, non-erythrocytic 1)
- ZC3HAV1 (zinc finger CCCH-type containing, antiviral 1)
- RPS2 (ribosomal protein S2)
- MBNL1 (muscleblind like splicing regulator 1)
- KTN1 (kinectin 1)
- P4HA1 (prolyl 4-hydroxylase subunit alpha 1)
- NEBL (nebulette)
- ITGA2 (integrin subunit alpha 2)
- RPL37A (ribosomal protein L37a)
- EGFR (epidermal growth factor receptor)
- ASPH (aspartate beta-hydroxylase)
- EXT1 (exostosin glycosyltransferase 1)
- KLF6 (KLF transcription factor 6)
- CEACAM5 (CEA cell adhesion molecule 5)
- ISG15 (ISG15 ubiquitin like modifier)
- RIGI (RNA sensor RIG-I)
- GBE1 (1,4-alpha-glucan branching enzyme 1)
- B2M (beta-2-microglobulin)
- SRRM2 (serine/arginine repetitive matrix 2)
- CEMIP (cell migration inducing hyaluronidase 1)
- SCD (stearoyl-CoA desaturase)
- BNIP3L (BCL2 interacting protein 3 like)
- ABHD2 (abhydrolase domain containing 2, acylglycerol lipase)
- DDX60 (DExD/H-box helicase 60)
- RPL36 (ribosomal protein L36)
- RPL18 (ribosomal protein L18)
- RPS27 (ribosomal protein S27)
- ITPRID2 (ITPR interacting domain containing 2)
- GAREM1 (GRB2 associated regulator of MAPK1 subtype 1)
- KIF5B (kinesin family member 5B)
- HSP90AA1 (heat shock protein 90 alpha family class A member 1)
- LOC102724023 (glutamine amidotransferase class 1 domain containing 3B)
- FTH1 (ferritin heavy chain 1)
- CLCN3 (Cl-/H+ antiporter 3)
- PDIA3 (protein disulfide isomerase family A member 3)
- IFIT2 (interferon induced protein with tetratricopeptide repeats 2)
- ATXN1 (ataxin 1)
- WNK1 (WNK lysine deficient protein kinase 1)
- SET (SET nuclear proto-oncogene)
- SYNE2 (spectrin repeat containing nuclear envelope protein 2)
- RPS3 (ribosomal protein S3)
- PCBP2 (poly(rC) binding protein 2)
- MUC5B (mucin 5B, oligomeric mucus/gel-forming)
- CEMIP2 (cell migration inducing hyaluronidase 2)
- PARD3B (par-3 family cell polarity regulator beta)
- P4HB (prolyl 4-hydroxylase subunit beta)
- UGCG (UDP-glucose ceramide glucosyltransferase)
- SERPINE2 (serpin family E member 2)
- ZSWIM6 (zinc finger SWIM-type containing 6)
- RNF213 (ring finger protein 213)
- IGF2BP2 (insulin like growth factor 2 mRNA binding protein 2)
- LPP (LIM domain containing preferred translocation partner in lipoma)
- PDZD8 (PDZ domain containing 8)
- TGFBR3 (transforming growth factor beta receptor 3)
- ALCAM (activated leukocyte cell adhesion molecule)
- PABPC1 (poly(A) binding protein cytoplasmic 1)
- EMP1 (epithelial membrane protein 1)
- TMC5 (transmembrane channel like 5)
- TJP1 (tight junction protein 1)
- HSPA8 (heat shock protein family A (Hsp70) member 8)
- SOX9 (SRY-box transcription factor 9)
- SMARCA5 (SNF2 related chromatin remodeling ATPase 5)
- DSPP (dentin sialophosphoprotein)
- PDE4D (phosphodiesterase 4D)
- CCSER1 (coiled-coil serine rich protein 1)
- RORA (RAR related orphan receptor A)
- TNFRSF21 (TNF receptor superfamily member 21)
- TSC22D1 (TSC22 domain family member 1)
- CLDN4 (claudin 4)
- SNX9 (sorting nexin 9)
- MYO5B (myosin VB)
- PITPNC1 (phosphatidylinositol transfer protein cytoplasmic 1)
- ERO1A (endoplasmic reticulum oxidoreductase 1 alpha)
- SIK3 (SIK family kinase 3)
- ARHGEF12 (Rho guanine nucleotide exchange factor 12)
- HOOK2 (hook microtubule tethering protein 2)
- ARHGAP21 (Rho GTPase activating protein 21)
- PHLDA1 (pleckstrin homology like domain family A member 1)
- DNAJC1 (DnaJ heat shock protein family (Hsp40) member C1)
- JUN (Jun proto-oncogene, AP-1 transcription factor subunit)
- CRIM1 (cysteine rich transmembrane BMP regulator 1)
- MARCHF3 (membrane associated ring-CH-type finger 3)
- SMYD3 (SET and MYND domain containing 3)
- EZR (ezrin)

Decreased expression (100):
PTMA, HSPA5, NPSR1, GAPDH, TMSB10, MDM2, KRT18, ACTN4, AHNAK, RPS24, NALF1, PIGR, RBM39, VCL, SLC7A11, ZFAND3, RRBP1, GPHN, ATP5F1B, RNF43, RPS21, HDLBP, TFRC, OGA, RPLP0,
NCOR1, TFF3, MON2, TRIM2, DLG1, HSPD1, FBXW7, GPRC5A, ARFGEF2, KDM3A, PPP2R2A, HNRNPK, RAB1A, PRSS3, KRT8, NRN1, RAB10, LOC112694756, GRIN2B, GCC2, MED13L, AP3B1, DERA, PCDHB16, ARHGAP32,
ANXA2, AGR2, TNFRSF10B, GDF15, RPL32, GMDS, ABLIM1, IER3, DDX5, TBL1XR1, HMGB1, LCORL, SERINC5, CLTC, H3-3B, CNOT2, EWSR1, NUCKS1, SYNCRIP, SETD5, LDHA, PNISR, VDAC1, PAN3, NFIA,
H1-0, BCL2L1, MAML2, BTG1, HNRNPH1, DEK, SH3RF2, TUBB4B, RAD21, PUM2, STT3B, IARS1, CALM2, OSBPL3, SLC20A1, SERPINB5, S100A10, PTPRE, POTEF, TPT1, ETNK1, EIF4G2, MSI2, NT5C2, INSIG1
